IGF2BP3
Homo sapiens, CM4AI KOLF21J CRISPRi Gene Perturbation Atlas, Harmonizome

Up-regulated genes (267):
LCP1, SAA2, GH1, NAXE, DLK2, LGR5, SLC25A15, PDGFRA, ADRA1A, IGFL3, GPR132, MSX1, PLPP2, TSPAN32, SPEM1, ERVW-1, KCNMB1, HTR4, IL17D, PARP9, CD80, BCL2A1, CFAP299, MLN, LRRC70,
SOS2, ADIRF, KDM6A, CAPSL, GJC2, ADD1, COL4A3, ESR1, P2RY10, CDH11, TEX11, PTGS1, PRSS22, SLC6A18, LRIG1, NSG2, TMEM89, SCD, FBXO39, RAPSN, GPR61, CX3CL1, LYZL4, TTLL10, SLC25A29,
TGM4, IL16, LBX2, PCDHB8, AGBL1, CTRL, RPL3L, MUC13, SPSB2, R3HCC1, ABCG8, CHCT1, SLC26A9, PLA2G2C, RUNX1T1, MYLK2, FBP1, RUFY4, ZNF267, HBA1, FXYD1, P2RX7, TNFRSF13B, FITM1, ADGRA3,
TBCA, CST11, AKT1S1, MAP7D1, HHEX, EOMES, SP7, ADAM21, DEUP1, IER5L, COL19A1, LMOD2, PCDHB10, SPATA22, TRADD, HECW1, VN1R1, ASCL2, SLC32A1, HHATL, GPR22, SCRT2, MUCL3, APOC2, GTF2A1L,
UBE2QL1, FGF10, TRPV5, CBFB, FAM240C, FBXO40, CCDC121, CIMIP4, NIN, RAMACL, CD38, TMEM272, FSCN2, NDUFB6, OSGEP, NKX2-4, SHISA7, TSPAN16, JMJD7, ERICH6B, GARIN1A, AKR1C2, VSIG10, CNR1, CHRNA1,
MPV17L, C5orf46, POTEI, ABLIM3, FGF4, TG, CRYGB, ADAMTS4, SETX, PRR11, ZNF143, ADH6, SRGN, UBE2B, HSDL1, TPPP, CTNS, PAX3, TFEC, C7orf57, LANCL3, ODF1, CFAP97D2, ZC2HC1B, PPBP,
ALDH1L1, BEX5, PCDHB4, CTSS, FCRL5, NXPH3, CDH5, NLRP14, PLEK2, LRRC10B, PROB1, ZNF324B, GPR12, MAB21L2, CLIC3, RPL23, GMNC, PTGDR2, HELT, PPP1R14D, CDH17, KCNJ8, CRYBB2, SP100, C8orf90,
ASIC4, SULT6B1, FLRT3, EMP1, ANXA8, MEIS3, TRIM15, MINDY2, NPIPA8, LARP4B, SDS, APMAP, HGH1, UCP3, ZNF555, LRP10, RTL5, CPHXL2, NAPSA, TAF1B, GCM2, ADAM7, RAD51AP2, GAB3, SH3BP5L,
PNOC, FAIM2, C1orf174, ATOH8, SIX6, RASA4, SOX18, CYP4Z1, CA1, TMEM184C, C10orf105, NFXL1, CCDC178, SBSN, IRF1, MYH6, CAPN14, PELO, XKR4, C1orf105, FAM186A, ATP10B, SHOX2, CDKN2A, OSGIN1,
FABP4, NANOS3, OR2AJ1, F7, FAM90A12, C11orf86, KCNE4, PGA5, TMCC3, PCDHB9, CCL27, AADACL3, LRRC36, SOX15, KISS1, GPSM2, TMT1A, SNRPB2, PPL, CRYGN, ATOH1, STRIP1, COX7A2L, HMGB4, GAD1,
TACR1, GYPE, LRRK1, SPATA45, CLEC3A, DQX1, DLL4, MAPRE3, CDH9, TMEM121, TCF21, ECM1, KLK3, DR1, PARVA, CD24, CAPN13
